Organism: Homo sapiens
Source: Enrichr library LINCS L1000 Chem Pert
Set type: genes differentially expressed after treatment with a drug or compound
Resource: https://clue.io/

Up-regulated or higher (142):
- PTPN22 (protein tyrosine phosphatase non-receptor type 22)
- IGHMBP2 (immunoglobulin mu DNA binding protein 2)
- PIP (prolactin induced protein)
- ITGA2B (integrin subunit alpha 2b)
- UBR7 (ubiquitin protein ligase E3 component n-recognin 7)
- NCR3 (natural cytotoxicity triggering receptor 3)
- KCNJ5 (potassium inwardly rectifying channel subfamily J member 5)
- NPTN (neuroplastin)
- FOXC2 (forkhead box C2)
- QKI (QKI, KH domain containing RNA binding)
- YME1L1 (YME1 like 1 ATPase)
- SHTN1 (shootin 1)
- ADCY9 (adenylate cyclase 9)
- MARS1 (methionyl-tRNA synthetase 1)
- HAX1 (HCLS1 associated protein X-1)
- CDC14A (cell division cycle 14A)
- RPL18 (ribosomal protein L18)
- OCEL1 (occludin/ELL domain containing 1)
- KIF17 (kinesin family member 17)
- DDX31 (DEAD-box helicase 31)
- HMGA2 (high mobility group AT-hook 2)
- LPCAT4 (lysophosphatidylcholine acyltransferase 4)
- ITCH (itchy E3 ubiquitin protein ligase)
- EDA2R (ectodysplasin A2 receptor)
- DOCK6 (dedicator of cytokinesis 6)
- INF2 (inverted formin 2)
- SERPINB13 (serpin family B member 13)
- MLEC (malectin)
- REEP4 (receptor accessory protein 4)
- NRF1 (nuclear respiratory factor 1)
- PRDM16 (PR/SET domain 16)
- KIF18B (kinesin family member 18B)
- PPP1R14B (protein phosphatase 1 regulatory inhibitor subunit 14B)
- LSM14A (LSM14A mRNA processing body assembly factor)
- CES2 (carboxylesterase 2)
- MT1G (metallothionein 1G)
- JUN (Jun proto-oncogene, AP-1 transcription factor subunit)
- KDM4A (lysine demethylase 4A)
- LRTM1 (leucine rich repeat transmembrane protein 1)
- FBXO24 (F-box protein 24)
- IGFALS (insulin like growth factor binding protein acid labile subunit)
- ATOSB (atos homolog B)
- LEPR (leptin receptor)
- PREPL (prolyl endopeptidase like)
- HNRNPA3 (heterogeneous nuclear ribonucleoprotein A3)
- HAVCR1 (hepatitis A virus cellular receptor 1)
- LHX1 (LIM homeobox 1)
- KBTBD11 (kelch repeat and BTB domain containing 11)
- IGHM (immunoglobulin heavy constant mu)
- PKLR (pyruvate kinase L/R)
- SFI1 (SFI1 centrin binding protein)
- CHRDL1 (chordin like 1)
- CYP39A1 (cytochrome P450 family 39 subfamily A member 1)
- BTG1 (BTG anti-proliferation factor 1)
- GAA (alpha glucosidase)
- MAP2K2 (mitogen-activated protein kinase kinase 2)
- CDKN1B (cyclin dependent kinase inhibitor 1B)
- BUB1 (BUB1 mitotic checkpoint serine/threonine kinase)
- HBB (hemoglobin subunit beta)
- RAB11FIP2 (RAB11 family interacting protein 2)
- WFDC8 (WAP four-disulfide core domain 8)
- PHKA1 (phosphorylase kinase regulatory subunit alpha 1)
- NCAPD2 (non-SMC condensin I complex subunit D2)
- PHC1 (polyhomeotic homolog 1)
- PIGF (phosphatidylinositol glycan anchor biosynthesis class F)
- DTL (denticleless E3 ubiquitin protein ligase adapter)
- KPNA6 (karyopherin subunit alpha 6)
- RREB1 (ras responsive element binding protein 1)
- KDM5B (lysine demethylase 5B)
- NAXD (NAD(P)HX dehydratase)
- SOS2 (SOS Ras/Rho guanine nucleotide exchange factor 2)
- HACL2 (2-hydroxyacyl-CoA lyase 2)
- CA3 (carbonic anhydrase 3)
- DKFZP434A062 (uncharacterized LOC26102)
- ADRA1A (adrenoceptor alpha 1A)
- CLCNKB (chloride voltage-gated channel Kb)
- SLC30A3 (solute carrier family 30 member 3)
- GNB5 (G protein subunit beta 5)
- ATP1B1 (ATPase Na+/K+ transporting subunit beta 1)
- NPEPL1 (aminopeptidase like 1)
- JPT2 (Jupiter microtubule associated homolog 2)
- LMO4 (LIM domain only 4)
- IGKC (immunoglobulin kappa constant)
- DBI (diazepam binding inhibitor, acyl-CoA binding protein)
- GGCX (gamma-glutamyl carboxylase)
- PODNL1 (podocan like 1)
- DDX4 (DEAD-box helicase 4)
- PMEPA1 (prostate transmembrane protein, androgen induced 1)
- HRC (histidine rich calcium binding protein)
- ZNF329 (zinc finger protein 329)
- ARID4B (AT-rich interaction domain 4B)
- APEH (acylaminoacyl-peptide hydrolase)
- PRC1 (protein regulator of cytokinesis 1)
- TALDO1 (transaldolase 1)
- L1CAM (L1 cell adhesion molecule)
- PIP4K2A (phosphatidylinositol-5-phosphate 4-kinase type 2 alpha)
- USP15 (ubiquitin specific peptidase 15)
- CEP76 (centrosomal protein 76)
- NPRL3 (NPR3 like, GATOR1 complex subunit)
- BMP3 (bone morphogenetic protein 3)
- ITM2B (integral membrane protein 2B)
- NOS2 (nitric oxide synthase 2)
- PPP2R5B (protein phosphatase 2 regulatory subunit B'beta)
- HYAL4 (hyaluronidase 4)
- BRD3OS (BRD3 opposite strand)
- LIMK1 (LIM domain kinase 1)
- MEIS3P1 (Meis homeobox 3 pseudogene 1)
- MTMR7 (myotubularin related protein 7)
- IQGAP1 (IQ motif containing GTPase activating protein 1)
- TANC2 (tetratricopeptide repeat, ankyrin repeat and coiled-coil containing 2)
- SOX11 (SRY-box transcription factor 11)
- PPP2R5C (protein phosphatase 2 regulatory subunit B'gamma)
- RPA1 (replication protein A1)
- PLCE1 (phospholipase C epsilon 1)
- MYCBP2 (MYC binding protein 2)
- LDB3 (LIM domain binding 3)
- TRAM2 (translocation associated membrane protein 2)
- TAF4 (TATA-box binding protein associated factor 4)
- NOTCH2 (notch receptor 2)
- CAPRIN1 (cell cycle associated protein 1)
- KCND3 (potassium voltage-gated channel subfamily D member 3)
- ERG28 (ergosterol biosynthesis 28 homolog)
- NBR1 (NBR1 autophagy cargo receptor)
- NQO2 (N-ribosyldihydronicotinamide:quinone dehydrogenase 2)
- PGAM1 (phosphoglycerate mutase 1)
- GSAP (gamma-secretase activating protein)
- NTRK2 (neurotrophic receptor tyrosine kinase 2)
- ITGB1BP1 (integrin subunit beta 1 binding protein 1)
- GJD2 (gap junction protein delta 2)
- CDH3 (cadherin 3)
- MAP3K12 (mitogen-activated protein kinase kinase kinase 12)
- PBX1 (PBX homeobox 1)
- CPD (carboxypeptidase D)
- NRG1 (neuregulin 1)
- IL6ST (interleukin 6 cytokine family signal transducer)
- CRK (CRK proto-oncogene, adaptor protein)
- NPHS1 (NPHS1 adhesion molecule, nephrin)
- HUNK (hormonally up-regulated Neu-associated kinase)
- DTNA (dystrobrevin alpha)
- TCP11L1 (t-complex 11 like 1)
- RFC5 (replication factor C subunit 5)
- PRPSAP2 (phosphoribosyl pyrophosphate synthetase associated protein 2)

Down-regulated or lower (53):
ABHD5, ACO2, ADCK2, ADCY2, ADGRE5, AKR1C1, APOC4, APOD, ARHGAP25, ASGR2, ASH1L, B3GALT1, B3GAT1, BABAM2, BCAT1, BIN1, BLNK, BLOC1S1, BMP6, BRCA2, BRD7, C9, CACNB1, CASP10, CD24,
CHI3L1, CIB2, CLDN7, CNOT6, CREB1, CRIPT, DEPDC5, EAF2, EHD1, EIF1AX, ERG, ERLIN1, FDFT1, FOXJ3, GABRA4, HCG4B, IKBKE, JADE2, KAZALD1, MMP2, PAK6, RAB27A, RAC2, SLC25A16, TNFRSF4,
XBP1, ZNF79, ZNF862

Set: CPC016 A549 6H-nnc 05-2090 hydrochloride-10.0
